Organism: Homo sapiens
Source: Enrichr library LINCS L1000 Chem Pert
Set type: genes differentially expressed after treatment with a drug or compound
Resource: https://clue.io/

Up-regulated or higher (85):
- ACTB (actin beta)
- ADH5 (alcohol dehydrogenase 5 (class III), chi polypeptide)
- ALMS1 (ALMS1 centrosome and basal body associated protein)
- AMDHD2 (amidohydrolase domain containing 2)
- AMT (aminomethyltransferase)
- AMZ2 (archaelysin family metallopeptidase 2)
- AOX1 (aldehyde oxidase 1)
- APEH (acylaminoacyl-peptide hydrolase)
- APOE (apolipoprotein E)
- ARHGAP28 (Rho GTPase activating protein 28)
- ASRGL1 (asparaginase and isoaspartyl peptidase 1)
- BATF (basic leucine zipper ATF-like transcription factor)
- BTBD2 (BTB domain containing 2)
- C5 (complement C5)
- CA12 (carbonic anhydrase 12)
- CACYBP (calcyclin binding protein)
- CARMIL1 (capping protein regulator and myosin 1 linker 1)
- CASP10 (caspase 10)
- CBFA2T2 (CBFA2/RUNX1 partner transcriptional co-repressor 2)
- CBLL1 (Cbl proto-oncogene like 1)
- CCL25 (C-C motif chemokine ligand 25)
- CDC40 (cell division cycle 40)
- CEP76 (centrosomal protein 76)
- CIB2 (calcium and integrin binding family member 2)
- CLEC4M (C-type lectin domain family 4 member M)
- CLPX (caseinolytic mitochondrial matrix peptidase chaperone subunit X)
- CNTN1 (contactin 1)
- COPZ2 (coat protein complex I subunit zeta 2)
- CRISP1 (cysteine rich secretory protein 1)
- DDX3X (DEAD-box helicase 3 X-linked)
- DICER1 (dicer 1, ribonuclease III)
- DLGAP4 (DLG associated protein 4)
- DNAH9 (dynein axonemal heavy chain 9)
- DSG2 (desmoglein 2)
- EDA (ectodysplasin A)
- ERC2 (ELKS/RAB6-interacting/CAST family member 2)
- ERLIN1 (ER lipid raft associated 1)
- FAM149B1 (family with sequence similarity 149 member B1)
- FOXC2 (forkhead box C2)
- GLP2R (glucagon like peptide 2 receptor)
- GPR12 (G protein-coupled receptor 12)
- H3C8 (H3 clustered histone 8)
- HEMK1 (HemK methyltransferase 1, mitochondrial release factors N(5)-glutamine)
- HNF4G (hepatocyte nuclear factor 4 gamma)
- HOMER2 (homer scaffold protein 2)
- HSP90B1 (heat shock protein 90 beta family member 1)
- HSPH1 (heat shock protein family H (Hsp110) member 1)
- HTR5A (5-hydroxytryptamine receptor 5A)
- IFNA2 (interferon alpha 2)
- IGHM (immunoglobulin heavy constant mu)
- MAIP1 (matrix AAA peptidase interacting protein 1)
- MELK (maternal embryonic leucine zipper kinase)
- MNAT1 (MNAT1 component of CDK activating kinase)
- NAXD (NAD(P)HX dehydratase)
- NFIB (nuclear factor I B)
- NOTCH1 (notch receptor 1)
- PLXDC1 (plexin domain containing 1)
- PLXNA1 (plexin A1)
- PLXNB1 (plexin B1)
- PODXL (podocalyxin like)
- POLR3F (RNA polymerase III subunit F)
- POP5 (POP5 ribonuclease P/MRP subunit)
- RASA1 (RAS p21 protein activator 1)
- RBM15B (RNA binding motif protein 15B)
- REG1CP (regenerating family member 1 gamma, pseudogene)
- RFPL2 (ret finger protein like 2)
- RFX1 (regulatory factor X1)
- RNASEH2A (ribonuclease H2 subunit A)
- SIKE1 (suppressor of IKBKE 1)
- SLC22A1 (solute carrier family 22 member 1)
- SLC29A1 (solute carrier family 29 member 1 (Augustine blood group))
- SLC30A10 (solute carrier family 30 member 10)
- SLC38A6 (solute carrier family 38 member 6)
- SLC38A7 (solute carrier family 38 member 7)
- SPPL2B (signal peptide peptidase like 2B)
- SQLE (squalene epoxidase)
- SRGN (serglycin)
- SRPK3 (SRSF protein kinase 3)
- SSTR3 (somatostatin receptor 3)
- TCERG1 (transcription elongation regulator 1)
- TRIM13 (tripartite motif containing 13)
- UTP25 (UTP25 small subunit processome component)
- ZNF586 (zinc finger protein 586)
- ZNHIT1 (zinc finger HIT-type containing 1)
- ZRSR2 (zinc finger CCCH-type, RNA binding motif and serine/arginine rich 2)

Down-regulated or lower (18):
ALOX5AP, APOBEC3A, APOBEC3B, ARHGAP19, BABAM2, FCGR2C, KCNJ3, MTCL1, NPY, NRF1, NRSN2, NUS1P3, PIN1P1, PRAMEF11, PRAMEF12, RECK, SRCAP, TP53BP1

Gene list: CPC012 HT29 6H-BRD-K32896438-10.0
